Organism: Homo sapiens
Source: Harmonizome dataset Tahoe Therapeutics Tahoe 100M Perturbation Atlas
Set type: drug perturbation
Association: gene-drug perturbation associations by differential expression of gene following drug perturbation
Measurement: gene expression by RNA-seq

Increased expression (90):
AKAP12, MMAB, FN1, SPTBN1, COL6A3, HSP90AB1, PITPNC1, TTC3, PABPC1, NAV2, RPS3, MYO10, DST, GOLGA4, HSP90AA1, SMURF1, SERPINE1, GOLGB1, EIF1, DSCAM, INHBA, NKD1, PRKG1, B2M, MT2A,
RPS19, GAPDH, SLC2A3, PCBP2, NALF1, BNIP3L, CD44, TM4SF1, RPL31, DCBLD2, PCBP3, RPS8, COL6A2, OXR1, LMAN1, JARID2, AHNAK, VIM, RPL35A, LIMS1, BRD2, JMJD1C, CALM1, RPL26, RPS6,
EFNA5, HSPA8, ENO1, UBC, EPS8, STAT3, LRRFIP1, ATP13A3, ATP2B1, P4HA1, EZR, PPFIBP1, MYOF, RPL23, AKAP13, FLNB, HERC4, TAS2R14, RTN4, TPT1, SMAD3, NDRG1, SEC31A, ANXA2, PLOD2,
NAMPT, GLIS3, GBE1, NPAS2, RPS27A, MAP4K4, ZSWIM6, ATM, HMGA2, ARID1B, ANKRD11, PTMA, NIPBL, HSP90B1, POLR2A

Decreased expression (97):
PDE10A, DOCK4, FNDC3A, THSD4, EGFR, IMMP2L, SLTM, AOPEP, TCF12, AGAP1, GRB10, TAX1BP1, MYCBP2, ALCAM, KMT2C, HSPA5, PKM, NF1, SETD5, ELOVL5, ATP9B, PDLIM5, NUFIP2, CALU, TAF15,
FNDC3B, TIMP3, HNRNPD, SLC2A13, PLCB1, RBPJ, NUP58, VCL, SRGAP1, ERO1A, PARD3, IGF2, ITGA2, CPEB4, ESYT2, PRRC2C, SAMD4A, HNRNPA2B1, EEF2, RIGI, CD55, RORA, KDM2A, DTNA, PSD3,
ADAM10, CTIF, TMSB10, CACNA2D3, MARCHF7, YWHAG, SHANK2, EXT1, LDHA, SRPK2, TMTC2, RLF, ZBTB20, MYH9, HSPH1, GPC6, NBEAL1, ZC3HAV1, MDGA2, WAC, PTK2, IGF2BP2, CERS6, PRKD3, SEMA3A,
BBX, CDH13, TRIO, HNRNPU, MBD5, GMDS, MYO1E, TXNRD1, ARHGEF12, COL5A2, ASPH, CCNI, ZNF292, ACTN4, LMO7, PLEKHA5, APP, PDE3A, PDE4D, SMYD3, PGK1, COL8A1

Set: Goserelin (acetate)_NCI-H596
Goserelin (acetate) perturbation in NCI-H596 cell line (Tahoe Therapeutics)
